Organism: Homo sapiens
Source: Enrichr library RNAseq Automatic GEO Signatures Human
Set type: genes differentially expressed between conditions of a GEO RNA-seq study

Up-regulated or higher (250):
CFLAR, PLA2G15, TSPAN9, CFB, SLC23A2, TNFRSF10B, EXT2, GRAMD1B, NAGA, COL4A1, TMEM168, SLC39A6, PLPP3, EDEM1, SEMA3A, GJB2, MPV17L, QSOX2, TPTE2P6, ERRFI1, ZNF121, C6orf47, SLC52A2, FERMT2, DNER,
RRBP1, CXCL1, BTD, MTCL1, GPR3, IRAK2, LGMN, ADAM9, LDLR, SHISA5, TMEM248, HNRNPAB, NAV2, TOE1, ELOVL5, SLC2A3, TNFRSF6B, TM4SF1, OSMR, DCUN1D3, LRG1, ERO1A, ENTREP3, DDRGK1, S1PR2,
CHSY1, XYLT2, MDN1, C5orf15, RBM15B, CBX6, SNAPC2, EREG, GPX1P1, TET3, SLC16A3, TMEM43, FZD6, POM121C, SMURF2, NTSR1, EPGN, LRRC8A, CHID1, ADGRG1, PPRC1, TMEM158, ZNF267, ANGPTL4, CHST14,
GABRD, ECE1, ZDHHC18, SLC35H1, POM121, ELOVL1, GOLM1, SHC1, PFKP, IGF2BP3, B4GALT3, SEMA4B, CCDC71L, ULBP2, EBI3, EXTL3, COL3A1, GPRC5B, GALNT2, HUWE1, COL18A1, TGOLN2, SLC25A16, CD68, NES,
ERLIN1, PTPRJ, LRP10, TSR1, SLC20A1, TOR1B, NHSL1, AMER1, PLAU, PLBD1, BAK1, TMEM68, BCAM, HYOU1, NECTIN2, SRGN, ABL2, JOSD1, CNEP1R1, MYDGF, SOX13, CXCL8, HK2, MAFF, THSD1,
IFITM3, TRIB3, SRF, CLPTM1L, SIL1, SLC17A5, CLN6, KPNA4, YTHDF3, R3HDM4, IL4R, CLDND1, TYW1, CXCL3, XBP1, LHFPL2, CLIP1, TM4SF19-DYNLT2B, SH3TC1, MCL1, NFKB2, TRIM71, CCN1, F2RL1, RAPH1,
CDV3, KDM6B, ASNSD1, DUSP5, AKIRIN1, PLAUR, TYRO3, ITPRIP, GLA, POFUT1, GPR157, SLCO4A1, KCNK5, MTX3, ZNF721, ATAD1, NCEH1, TGFB1, RP11-313J2.1, GTPBP2, PDIA4, UBR4, PPP1R15B, IFITM1, DDAH1,
NUAK2, SLC39A1, SERPINE1, CMTM6, PDIA5, AREG, BST2, SYNJ2, CARD16, PODXL, MMP1, TNFRSF10A, HSD3B7, HIC1, PISD, NFKBIA, SLC1A5, APLP2, ADGRE2, ANTXR2, SLC4A7, ADAMTS4, NT5E, FJX1, ZYX,
CCN2, ITGB1, STARD3NL, PGAP6, TMEM201, SLC39A8, CH507-9B2.5, DKK1, CAMK1, HEATR1, CARD10, PVR, BTG3, SLC7A2, SOD2, CASP1, LAMC1, EHD1, CCNT1, FAM234B, TFRC, STK40, ADCY7, EMP1, DUSP1,
SLC35G2, GANAB, WDR4, WDR26, PRX, POMGNT2, NAA15, TRABD2A, SLC19A1, LETM1, KLF6, AC012512.1, IL1R1, SAT1, NPTX1, ADGRL1, IL6R, COL6A3, NAMPT, BACH1, LMAN1, ETV4, ALG5, MUC1, GCNT2

Down-regulated or lower (250):
CAVIN2, CEP19, DNAJB2, SYNJ2BP, ALDH1L2, PHF6, TOGARAM1, PARP4, TMOD2, HMGN3, BBS9, HSPA1A, DDIT4, USP51, OMA1, TNRC6A, NUCLEOLIN, H3C10, MRAS, HERC4, PIP4K2A, MAML1, H2BC5, BAMBI, BMF,
SSBP3, CDKN2C, ELF3, RBFOX2, PIAS1, ELOA, WSCD1, SANBR, MSRB3, PLEKHA7, NUDT16, ORAI3, PPM1M, VASH1, SASH1, MAGED4B, SAV1, ZDHHC8BP, MYO6, IKZF2, EIF4EBP2, WWC3, ZBED3, THUMPD3, SPRY1,
IZUMO4, FAM81A, CCND1, KCTD7, ATF2, LGALSL, FGF2, KRT80, LRRC1, ZYG11B, IFT54, PCYT1A, IFT80, SESN3, ZNF610, TRAK2, PIK3CB, EID1, FNTB, SMG6, SHOX2, KB-1269D1.8, NADK, SNHG33, MPC1,
PNMA2, RGS6, CAT, CACNG4, BCKDHB, CPNE3, ALDH5A1, RIMKLA, KCTD15, ARHGAP12, RWDD2A, MCM3, PM20D2, NT5DC2, ABLIM1, ZNF703, FEN1, PRODH, FAM107B, RAPGEF1, PIGH, KDM4A, CAP2, MARCHF9, DLG3,
OSTN, NEBL, BRD3OS, NUPR1, SCRN3, ZFYVE1, CDCA7L, MAFB, SEPTIN11, ABAT, NIPA1, CUEDC1, HPS1, FOXM1, MAP2, CCNB3, TTC3P1, IQCE, RAB5B, ZNF488, SNAP29, AMOTL1, PHKB, UAP1L1, NXPE3,
PREPL, ARHGEF6, KCTD9, GOLPH3L, ATP4A, HS1BP3, PTEN, PNPO, TMEM140, CFAP43, ACSL1, SCCPDH, AC240274.1, PTPN4, DEPP1, MTMR11, BCLAF1, AKR1B1, SPSB1, GNA13, LSS, PHGDH, HSPA2, TXNIP, THY1,
FPGT, ATOSA, IGF2BP1, PRRG4, CCDC74A, PPFIBP2, OBSL1, VPS8, OXCT1, MPP1, KLF9, LZTS1, SNPH, COQ10A, CNN3, CYFIP2, STK38L, TSC22D3, PDCD6IP, PLPP6, EPS8, CEP162, STX6, BTG2, STAG1,
SAP30L, MINDY2, GPD1L, TRIM4, FOXN3, CREB1, BPHL, RXRA, DPYSL2, DNM1L, FOS, RASSF4, WIPI2, OR7E14P, TSPYL2, P2RX6, ZNF404, MAP1A, ZNF33B, PIK3R3, LDHB, SIRT1, DAAM1, SRGAP3, MYPN,
GSDME, DHX40, DENND5B, CYB5B, GPD1, NAPA, SOCS5, RHOQ, PDK3, ACADSB, CLIC4, PCNP, UROS, HSPA1B, ALDH3B1, ASNS, LRRC27, NEK11, PGD, DAP, REEP1, PHC1, TBC1D16, SMIM19, ALDH6A1,
TSC22D1, TLE2, VPS41, PKNOX1, TRIM69, RPS6KA2, TP53INP1, RNGTT, FBXL17, AMZ2P1, PNRC1, RAI14, ZMYM4, JDP2, SAMHD1, KLHDC9, ANTXR1, CDC42SE2, GPRASP3, ZNF286A, H2AC6, TRIM2, CYP27C1, MARCKSL1, CCNG2

Gene list: Image Based Adenocarcinoma Pdac GSE75797 1
Study: GSE75797
